Set: (+)-isoprenaline-5009
Species: Homo sapiens
Database: Harmonizome dataset CMAP Signatures of Differentially Expressed Genes for Small Molecules
Set type: small molecule perturbation
Association: gene-small molecule associations by differential expression of gene following small molecule perturbation
Measurement: gene expression by microarray

Increased expression (100):
- ABCC3 (ATP binding cassette subfamily C member 3)
- ADAM22 (ADAM metallopeptidase domain 22)
- ADAM23 (ADAM metallopeptidase domain 23)
- ADAP2 (ArfGAP with dual PH domains 2)
- ADRA1D (adrenoceptor alpha 1D)
- AKT3 (AKT serine/threonine kinase 3)
- ANKRD2 (ankyrin repeat domain 2)
- AQP4 (aquaporin 4)
- ARHGEF17 (Rho guanine nucleotide exchange factor 17)
- ARPIN (actin related protein 2/3 complex inhibitor)
- BICD1 (BICD cargo adaptor 1)
- BTN2A1 (butyrophilin subfamily 2 member A1)
- C10orf95 (chromosome 10 open reading frame 95)
- CA11 (carbonic anhydrase 11 (inactive))
- CALML5 (calmodulin like 5)
- CD248 (CD248 molecule)
- CD300A (CD300a molecule)
- CD36 (CD36 molecule (CD36 blood group))
- CLCN7 (Cl-/H+ antiporter 7)
- CLTC (clathrin heavy chain)
- COL6A1 (collagen type VI alpha 1 chain)
- CRKL (CRK like proto-oncogene, adaptor protein)
- CSTA (cystatin A)
- CUL7 (cullin 7)
- DNMT3A (DNA methyltransferase 3 alpha)
- DOK4 (docking protein 4)
- EFNB3 (ephrin B3)
- EMC3 (ER membrane protein complex subunit 3)
- ENTPD1 (ectonucleoside triphosphate diphosphohydrolase 1)
- EPHB2 (EPH receptor B2)
- FUT4 (fucosyltransferase 4)
- GABRA2 (gamma-aminobutyric acid type A receptor subunit alpha2)
- GCNT1 (glucosaminyl (N-acetyl) transferase 1)
- GK (glycerol kinase)
- GPR153 (G protein-coupled receptor 153)
- GYG2 (glycogenin 2)
- H4C6 (H4 clustered histone 6)
- HABP2 (hyaluronan binding protein 2)
- HNF4A (hepatocyte nuclear factor 4 alpha)
- IFI27 (interferon alpha inducible protein 27)
- IFIT1 (interferon induced protein with tetratricopeptide repeats 1)
- ING4 (inhibitor of growth family member 4)
- ITIH2 (inter-alpha-trypsin inhibitor heavy chain 2)
- KCNN1 (potassium calcium-activated channel subfamily N member 1)
- KLK3 (kallikrein related peptidase 3)
- KRT15 (keratin 15)
- KRT2 (keratin 2)
- LIF (LIF interleukin 6 family cytokine)
- LRRFIP1 (LRR binding FLII interacting protein 1)
- MAP3K12 (mitogen-activated protein kinase kinase kinase 12)
- MAPK13 (mitogen-activated protein kinase 13)
- MAST3 (microtubule associated serine/threonine kinase 3)
- MICOS10P1 (MICOS10 pseudogene 1)
- MOCS1 (molybdenum cofactor synthesis 1)
- MRPL41 (mitochondrial ribosomal protein L41)
- MUC5B (mucin 5B, oligomeric mucus/gel-forming)
- MYL4 (myosin light chain 4)
- NAA80 (N-alpha-acetyltransferase 80, NatH catalytic subunit)
- NALF2 (NALCN channel auxiliary factor 2)
- NEURL1 (neuralized E3 ubiquitin protein ligase 1)
- NNAT (neuronatin)
- NOL12 (nucleolar protein 12)
- NR2F6 (nuclear receptor subfamily 2 group F member 6)
- OAS3 (2'-5'-oligoadenylate synthetase 3)
- OSBP2 (oxysterol binding protein 2)
- OSBPL10 (oxysterol binding protein like 10)
- PARD6A (par-6 family cell polarity regulator alpha)
- PDE6B (phosphodiesterase 6B)
- PKD1L1-AS1 (PKD1L1 antisense RNA 1)
- PMCHL1 (pro-melanin concentrating hormone like 1 (pseudogene))
- PTPN21 (protein tyrosine phosphatase non-receptor type 21)
- PTPRCAP (protein tyrosine phosphatase receptor type C associated protein)
- PTPRU (protein tyrosine phosphatase receptor type U)
- QPCTL (glutaminyl-peptide cyclotransferase like)
- RAD51D (RAD51 paralog D)
- RFPL3 (ret finger protein like 3)
- S100A8 (S100 calcium binding protein A8)
- SDHD (succinate dehydrogenase complex subunit D)
- SIPA1L1 (signal induced proliferation associated 1 like 1)
- SLC24A1 (solute carrier family 24 member 1)
- SLC7A9 (solute carrier family 7 member 9)
- SLIT1 (slit guidance ligand 1)
- SMIM14 (small integral membrane protein 14)
- SMPDL3B (sphingomyelin phosphodiesterase acid like 3B)
- SPAM1 (sperm adhesion molecule 1)
- SRC (SRC proto-oncogene, non-receptor tyrosine kinase)
- STAB2 (stabilin 2)
- STC1 (stanniocalcin 1)
- SYNJ2 (synaptojanin 2)
- SZT2 (SZT2 subunit of KICSTOR complex)
- TBL2 (transducin beta like 2)
- TNK1 (tyrosine kinase non receptor 1)
- TRIB2 (tribbles pseudokinase 2)
- TRIO (trio Rho guanine nucleotide exchange factor)
- TSPAN9 (tetraspanin 9)
- TTC38 (tetratricopeptide repeat domain 38)
- TTLL3 (tubulin tyrosine ligase like 3)
- VAC14 (VAC14 component of PIKFYVE complex)
- ZFP36L2 (ZFP36 like 2 zinc finger CCCH-type)
- ZNF750 (zinc finger protein 750)

Decreased expression (98):
- ACADSB (acyl-CoA dehydrogenase short/branched chain)
- ADCY6 (adenylate cyclase 6)
- ALOX15 (arachidonate 15-lipoxygenase)
- ALPK1 (alpha kinase 1)
- ARRB1 (arrestin beta 1)
- B3GALT4 (beta-1,3-galactosyltransferase 4)
- BGLAP (bone gamma-carboxyglutamate protein)
- C8ORF60
- C9orf40 (chromosome 9 open reading frame 40)
- CA5BP1 (carbonic anhydrase 5B pseudogene 1)
- CATSPERZ (catsper channel auxiliary subunit zeta)
- CBL (Cbl proto-oncogene)
- CCDC88C (coiled-coil and HOOK domain protein 88C)
- CD83 (CD83 molecule)
- CDK20 (cyclin dependent kinase 20)
- CEP97 (centrosomal protein 97)
- CES3 (carboxylesterase 3)
- CLCF1 (cardiotrophin like cytokine factor 1)
- CNGB3 (cyclic nucleotide gated channel subunit beta 3)
- CORO7 (coronin 7)
- CPEB3 (cytoplasmic polyadenylation element binding protein 3)
- CRIP1 (cysteine rich protein 1)
- CSF1R (colony stimulating factor 1 receptor)
- CST6 (cystatin E/M)
- CWF19L1 (CWF19 like cell cycle control factor 1)
- CYP20A1 (cytochrome P450 family 20 subfamily A member 1)
- DMC1 (DNA meiotic recombinase 1)
- DNAL4 (dynein axonemal light chain 4)
- ELMO3 (engulfment and cell motility 3)
- FRMD1 (FERM domain containing 1)
- FUZ (fuzzy planar cell polarity protein)
- GLS2 (glutaminase 2)
- GNAZ (G protein subunit alpha z)
- GNB1L (G protein subunit beta 1 like)
- GNG3 (G protein subunit gamma 3)
- H2AC14 (H2A clustered histone 14)
- HLA-J (major histocompatibility complex, class I, J (pseudogene))
- IFT54 (intraflagellar transport 54)
- KANSL1L (KAT8 regulatory NSL complex subunit 1 like)
- KIAA0894
- KLF3 (KLF transcription factor 3)
- KYAT1 (kynurenine aminotransferase 1)
- LHPP (phospholysine phosphohistidine inorganic pyrophosphate phosphatase)
- LOC729164
- LRRC37A3 (leucine rich repeat containing 37 member A3)
- MC1R (melanocortin 1 receptor)
- MMP15 (matrix metallopeptidase 15)
- MPP3 (MAGUK p55 scaffold protein 3)
- MRNIP (MRN complex interacting protein)
- MTNAP1 (mitochondrial nucleoid associated protein 1)
- MUL1 (mitochondrial E3 ubiquitin protein ligase 1)
- NACA2 (nascent polypeptide associated complex subunit alpha 2)
- NHERF2 (NHERF family PDZ scaffold protein 2)
- NME5 (NME/NM23 family member 5)
- NPR3 (natriuretic peptide receptor 3)
- NRSN2 (neurensin 2)
- NXPE3 (neurexophilin and PC-esterase domain family member 3)
- OR7E47P (olfactory receptor family 7 subfamily E member 47 pseudogene)
- PCDHGB5 (protocadherin gamma subfamily B, 5)
- PLA2G15 (phospholipase A2 group XV)
- PLCD1 (phospholipase C delta 1)
- PLEKHM2 (pleckstrin homology and RUN domain containing M2)
- PLEKHO1 (pleckstrin homology domain containing O1)
- POMT2 (protein O-mannosyltransferase 2)
- PRF1 (perforin 1)
- PRSS22 (serine protease 22)
- PTPN14 (protein tyrosine phosphatase non-receptor type 14)
- QSER1 (glutamine and serine rich 1)
- RAB30 (RAB30, member RAS oncogene family)
- RNF122 (ring finger protein 122)
- RPS6KA1 (ribosomal protein S6 kinase A1)
- S100A2 (S100 calcium binding protein A2)
- SALL2 (spalt like transcription factor 2)
- SDC3 (syndecan 3)
- SERPINA5 (serpin family A member 5)
- SH2B3 (SH2B adaptor protein 3)
- SLC35F6 (solute carrier family 35 member F6)
- SLN (sarcolipin)
- SPINK5 (serine peptidase inhibitor Kazal type 5)
- SRD5A3 (steroid 5 alpha-reductase 3)
- SYT17 (synaptotagmin 17)
- TCTN2 (tectonic family member 2)
- TDRD1 (tudor domain containing 1)
- TGFBR3 (transforming growth factor beta receptor 3)
- TNFSF13 (TNF superfamily member 13)
- TNFSF9 (TNF superfamily member 9)
- TRIM21 (tripartite motif containing 21)
- TRMT2A (tRNA methyltransferase 2A)
- TUBA4B (tubulin alpha 4b)
- UBXN6 (UBX domain protein 6)
- VASH1 (vasohibin 1)
- VAV1 (vav guanine nucleotide exchange factor 1)
- VEGFC (vascular endothelial growth factor C)
- VGF (VGF nerve growth factor inducible)
- YJU2B (YJU2 splicing factor homolog B)
- ZKSCAN4 (zinc finger with KRAB and SCAN domains 4)
- ZNF16 (zinc finger protein 16)
- ZNF510 (zinc finger protein 510)
